BA-96-YB32_0.1uM
Homo sapiens, Harmonizome dataset NIBR DRUG-seq U2OS MoA Box Gene Expression Profiles

Dose=0.1uM (Novartis)

Set type: drug perturbation
Association: gene-drug perturbation associations by differential expression of gene following drug perturbation
Measurement: gene expression by RNA-seq

Increased expression (9):
MYL6, RPLP0, RPLP1, SLC26A1, ATP5MF, RPLP2, FAU, RPL35, TMEM258
